Organism: Homo sapiens
Source: Harmonizome dataset LINCS L1000 CMAP Chemical Perturbation Consensus Signatures
Set type: small molecule perturbation
Association: gene-small molecule associations by differential expression of gene following small molecule perturbation
Measurement: gene expression by L1000 assay

Increased expression (198):
PROX1, DNAJC24, TRIM9, POGLUT2, TMEM106B, NDUFAB1, RXYLT1, NEURL1, NFIB, RAB31, HCCS, ERH, G0S2, SYNJ2BP, IGF2BP3, C1D, GINS2, NDUFB5, ZC2HC1A, CSRNP3, SOCS2, LYPLA1, BET1, CMC2, ACTR10,
GMFG, GTPBP8, LYRM1, PRKAG1, CPS1, BBS10, SREK1IP1, CD58, COXFA4, PDZD2, DNAJC15, TMBIM4, SGCE, GABRE, ADK, LYRM2, FASTKD3, UEVLD, LACTB2, RARRES1, HESX1, SLC19A3, RPA3, ZNF362, NSG2,
ICOS, EXOSC8, TIMM17A, SIVA1, FPGT, PYROXD1, EDNRA, CARHSP1, C17orf75, CD52, PDE3B, SNRPG, MRPL52, NDUFA9, OSGEPL1, ANAPC10, NXT1, FGA, MTMR6, RMDN1, ODR4, CORO2A, NDRG2, CNIH4, TMEM267,
SUB1, PLA2G4A, SNRPB2, RAB8B, PMCH, EFCAB11, CCNC, OPRPN, CLDN5, GNG10, PCDHGB5, PCDHGA10, CACNB2, ETV1, SYK, MSR1, ATF1, NR1H4, SNRPD1, RALGDS, CIAO2B, NDUFA5, MTTP, PDCD6, CRBN,
NSL1, MRPS31, PHEX, C1QA, TNFRSF4, MARCHF1, C4BPB, PPIC, TRMT61B, ZNF226, CHRNA9, HAT1, CRIPT, LYVE1, MOCS2, HYAL2, LAMTOR5, VCPKMT, IFT52, POU3F2, DMAC2L, HPRT1, DCTPP1, UQCRC2, GPN3,
TIPRL, LAMTOR3, ZNF12, ARHGAP4, RIMS2, NME6, NUP54, FKBP14, MDH1, MTSS1, TUSC3, COX7B, FAABTP, PGRMC1, SLC15A1, TSLIG2, TMEM260, PKDREJ, PDCD1, ZFP30, RBFOX1, IGFLR1, TSHZ2, ENY2, AHR,
SNAP25, RSRC1, NUP37, MRPL13, COLEC11, BAALC, GABARAPL2, TMT1A, HUS1, CDKN2C, MIS12, ARL4A, TREX2, NIPSNAP3B, MCTS1, MTCL2, MED28, CENPQ, PXMP4, CDKN3, PCSK1, GPC3, ADAP2, MFSD11, GINS1,
ATXN3, FGB, NUP42, CBX8, RPP14, LY6H, EIF1B, ARL1, SKIC8, DHODH, COMMD8, CXCL14, SLC6A7, TOM1L1, HP, ACTR6, SLC25A24, APOB, RNF170, MTF2, HEMK2, ICOSLG, SNAP29

Decreased expression (241):
IQGAP1, FOCAD, TRIP12, TAP1, LARP1, HLA-B, SMARCA4, CKAP5, SLC7A1, GYS1, KDM1A, JAK1, RRP1B, R3HDM1, SRF, HBS1L, MEN1, EPRS1, SLC38A10, LPAR3, PSME3, ADIPOR2, PRPF8, TUBG1, AKR1B1,
AARS1, USP24, CASC3, RUFY1, KAT7, NRDC, VCP, GP2, HDLBP, CCT3, LTA4H, ADAR, UPF2, PITRM1, EHMT2, KIF2C, RNPEP, ZNF257, MDN1, BECN1, PLAA, TIMELESS, HLA-A, EIF4B, GCN1,
SLAMF1, DBN1, SEC31A, RPAP1, ARHGAP26, PABPC1, TNKS, GFI1B, ANKRD13C-DT, DNAJC13, EZH1, NOL9, CD74, AFF1, ECPAS, PTBP1, DHX57, MYCBP2, SIK3, MDC1, ARHGAP1, NPLOC4, NCAPD2, UNC119B, ANKRD27,
ARF1, HUWE1, TADA2A, CSDE1, LRRC59, MYOF, TYK2, ZNF574, HLA-F, P4HA2, PIAS3, KLHL21, ENTREP3, CPAP, CAMSAP1, LINC01963, HLA-E, YARS1, SMG5, KANK1, MTOR, RERE, NCSTN, SMARCAL1, DDB1,
PORCN, HDAC6, NEO1, ATP10A, PGM1, AP3D1, TMEM109, ABCF1, PSIP1, PABPC4, QRICH1, CCPG1, PPP2R2A, PBX2P1, PPME1, MYO10, LRRC47, HNRNPU, PDE4DIP, DNMT3B, HLA-C, WDR1, KDM2A, ROR1, RPL8,
ACADVL, RAPGEF2, DVL3, BICRAL, BBS1, MLEC, SF3B2, GLI3, UBAP2, ATF7IP, KDM3B, UBE4B, SRM, XPO7, ITGB5, FASLG, YBX1, AVEN, ZFAND5, PARD3, ZDHHC7, EIF4G3, ESYT1, HERC1, FAM168B,
SETD1A, LRAT, NSD2, KCND1, PYGL, BAG6, ZBTB40, NPEPPS, ATP2B4, SSRP1, SPTAN1, FXR2, SQSTM1, XPC, EVC, SRRM1, HSP90AB1, SMG7, ZNF609, USP9X, NPHP4, TFE3, ANP32E, CRY2, MAP2K2,
PFKP, LMNB2, WNK1, TNK1, SEPTIN11, PPM1G, RSAD1, ARHGAP17, CTNND1, MCM10, STAU1, CNP, PGD, NUP133, ATP2C1, GFPT1, GDF15, SF3B3, MFN2, SLC9A7, ZC3H4, POLRMT, TRIM28, FLII, EP400,
RELA, BCR, MARS1, LINC01278, KEAP1, POLDIP3, CTIF, MAGED1, DDX42, FBXO42, COPG1, RUSC1, DRAP1, CLASP1, CTSZ, XRCC6, TACR3, GPATCH8, OR7E14P, ILF3, SETD4, FYCO1, KIF13B, FAF2, SETD1B,
BSCL2, DCTD, ZNF318, CDC25A, TBC1D9B, UBE2Q1, MARCHF8, PTGDR, OTUD4, DHRS1, TMCC2, LOXL1, IRF6, RSU1, CS, BTG2-DT

Gene list: BRD-K87884409
